Organism: Homo sapiens
Source: Enrichr library LINCS L1000 Chem Pert
Set type: genes differentially expressed after treatment with a drug or compound
Resource: https://clue.io/

Up-regulated or higher (107):
- ABCC5 (ATP binding cassette subfamily C member 5)
- ABCF2 (ATP binding cassette subfamily F member 2)
- ACO2 (aconitase 2)
- ACSBG1 (acyl-CoA synthetase bubblegum family member 1)
- ADCY2 (adenylate cyclase 2)
- ADCYAP1 (adenylate cyclase activating polypeptide 1)
- ADH5 (alcohol dehydrogenase 5 (class III), chi polypeptide)
- AFF1 (ALF transcription elongation factor 1)
- AKR1B1 (aldo-keto reductase family 1 member B)
- ALDH7A1 (aldehyde dehydrogenase 7 family member A1)
- ALMS1 (ALMS1 centrosome and basal body associated protein)
- ALOX5AP (arachidonate 5-lipoxygenase activating protein)
- ANP32A (acidic nuclear phosphoprotein 32 family member A)
- APOE (apolipoprotein E)
- AQP7 (aquaporin 7)
- ARHGAP25 (Rho GTPase activating protein 25)
- ASRGL1 (asparaginase and isoaspartyl peptidase 1)
- ATP2B1 (ATPase plasma membrane Ca2+ transporting 1)
- ATP5PO (ATP synthase peripheral stalk subunit OSCP)
- AURKA (aurora kinase A)
- BAHCC1 (BAH domain and coiled-coil containing 1)
- BCL7A (BAF chromatin remodeling complex subunit BCL7A)
- BEND5 (BEN domain containing 5)
- BTBD2 (BTB domain containing 2)
- C11orf71 (chromosome 11 open reading frame 71)
- C2CD5 (C2 calcium dependent domain containing 5)
- C5 (complement C5)
- CA14 (carbonic anhydrase 14)
- CA4 (carbonic anhydrase 4)
- CAPN10 (calpain 10)
- CBLL1 (Cbl proto-oncogene like 1)
- CCDC59 (coiled-coil domain containing 59)
- CCL25 (C-C motif chemokine ligand 25)
- CDC42EP4 (CDC42 effector protein 4)
- CEP72 (centrosomal protein 72)
- CEP76 (centrosomal protein 76)
- CEP85 (centrosomal protein 85)
- CFH (complement factor H)
- CHD8 (chromodomain helicase DNA binding protein 8)
- CHP2 (calcineurin like EF-hand protein 2)
- CHRNA9 (cholinergic receptor nicotinic alpha 9 subunit)
- COCH (cochlin)
- COIL (coilin)
- COL4A3 (collagen type IV alpha 3 chain)
- COL8A2 (collagen type VIII alpha 2 chain)
- CPA4 (carboxypeptidase A4)
- CROCC (ciliary rootlet coiled-coil, rootletin)
- CYLD (CYLD lysine 63 deubiquitinase)
- CYP51A1 (cytochrome P450 family 51 subfamily A member 1)
- DBH (dopamine beta-hydroxylase)
- DCAF10 (DDB1 and CUL4 associated factor 10)
- DEFB1 (defensin beta 1)
- DHX29 (DExH-box helicase 29)
- DISC1 (DISC1 scaffold protein)
- DLEC1 (DLEC1 cilia and flagella associated protein)
- DNAJC28 (DnaJ heat shock protein family (Hsp40) member C28)
- DPM2 (dolichyl-phosphate mannosyltransferase subunit 2, regulatory)
- DRD2 (dopamine receptor D2)
- DYNC2LI1 (dynein cytoplasmic 2 light intermediate chain 1)
- EDA (ectodysplasin A)
- FAM149B1 (family with sequence similarity 149 member B1)
- FBXL12 (F-box and leucine rich repeat protein 12)
- GRID2 (glutamate ionotropic receptor delta type subunit 2)
- GRM5 (glutamate metabotropic receptor 5)
- GULP1 (GULP PTB domain containing engulfment adaptor 1)
- HDAC6 (histone deacetylase 6)
- HSD17B11 (hydroxysteroid 17-beta dehydrogenase 11)
- IL6ST (interleukin 6 cytokine family signal transducer)
- INF2 (inverted formin 2)
- ING1 (inhibitor of growth family member 1)
- ITGA4 (integrin subunit alpha 4)
- ITGA8 (integrin subunit alpha 8)
- JPT2 (Jupiter microtubule associated homolog 2)
- JUN (Jun proto-oncogene, AP-1 transcription factor subunit)
- KRT31 (keratin 31)
- LARP1 (La ribonucleoprotein 1, translational regulator)
- MAIP1 (matrix AAA peptidase interacting protein 1)
- MNAT1 (MNAT1 component of CDK activating kinase)
- MOG (myelin oligodendrocyte glycoprotein)
- MRPL11 (mitochondrial ribosomal protein L11)
- MVB12B (multivesicular body subunit 12B)
- NALF1 (NALCN channel auxiliary factor 1)
- NOS3 (nitric oxide synthase 3)
- NPRL3 (NPR3 like, GATOR1 complex subunit)
- P2RY13 (purinergic receptor P2Y13)
- PAIP1 (poly(A) binding protein interacting protein 1)
- PHKB (phosphorylase kinase regulatory subunit beta)
- PRCP (prolylcarboxypeptidase)
- PRPF18 (pre-mRNA processing factor 18)
- PRSS1 (serine protease 1)
- RIPOR1 (RHO family interacting cell polarization regulator 1)
- SLC14A2 (solute carrier family 14 member 2)
- SLC5A6 (solute carrier family 5 member 6)
- SNCA (synuclein alpha)
- SOS2 (SOS Ras/Rho guanine nucleotide exchange factor 2)
- STXBP2 (syntaxin binding protein 2)
- TCERG1 (transcription elongation regulator 1)
- THAP11 (THAP domain containing 11)
- TRIM13 (tripartite motif containing 13)
- UBE2C (ubiquitin conjugating enzyme E2 C)
- UBQLN2 (ubiquilin 2)
- XK (X-linked Kx blood group antigen, Kell and VPS13A binding protein)
- ZNF839 (zinc finger protein 839)
- ZNF93 (zinc finger protein 93)
- ZNRF4 (zinc and ring finger 4)
- ZP2 (zona pellucida glycoprotein 2)
- ZZEF1 (zinc finger ZZ-type and EF-hand domain containing 1)

Down-regulated or lower (45):
ABHD2, ACTL7A, ADRA1A, AHNAK, ALDH9A1, ALDOA, AMZ2, ANK2, ANO1, ANO2, ARMH3, ATG9A, BBS4, CBX8, CCHCR1, CCND3, CDK1, CDO1, CLEC1B, COX7B, DDX27, DHRS2, DNAI2, DNAJB1, DNPH1,
DPY19L2P2, EED, EGFR, EML3, GRM1, HHEX, HOXA11, HROB, HSPH1, IGHM, KNOP1, MELK, NRG1, PPWD1, PTK2B, PUS7L, TCP11L1, UTP25, ZNF586, ZWILCH

Set: CPC006 A549 6H-BRD-A81541225-10.0
